# AZD2858_NCI-H1792

Organism: Homo sapiens
Source: Harmonizome dataset Tahoe Therapeutics Tahoe 100M Perturbation Atlas
Set type: drug perturbation
Association: gene-drug perturbation associations by differential expression of gene following drug perturbation
Measurement: gene expression by RNA-seq

AZD2858 perturbation in NCI-H1792 cell line (Tahoe Therapeutics)

Increased expression (100):
AKAP12 LDHA SOD2 GRB10 HSP90AA1 HSP90AB1 PCBP2 ITPR1 ABTB2 PLOD2 CAMK1D LOXL2 IFI6 CXCL8 B2M FAM20C AADAC ZSWIM6 RPL3 APLP2 TIMP1 SQSTM1 SMAD3 EEF2 ERRFI1
NAV1 LOC112694756 MYC MYO10 LAMC1 ATP2B4 HIVEP2 PDLIM5 ALCAM TGM2 TMSB4X ENO1 PLEC GNGT1 LOC102724023 GJA1 EIF2AK2 GFPT2 PPP1R15A ABL2 PMEPA1 SAMD9 EXT1 CA12 FOSB
GBE1 SERPINE1 SEPTIN9 NTN4 MBNL1 SLC4A7 OS9 EIF4G2 UBC PLIN2 MAP1B BNIP3L DNAJA1 PKM PALM2AKAP2 NAP1L1 ASPH MCL1 INTS6 HSPA8 CTSC IFI27 KRT19 FAM107B HIVEP3
DYNC1H1 GLS2 VEGFA MAP4K4 MGAT5 SPTBN1 MTR IFI44L EEF1A1 SVIL GALNT1 NHS GPATCH2L KSR1 GBP2 HBEGF RPLP0 IRAK2 SFPQ C1QTNF1 HMGA2 DSCAM IMMP2L PGK1 EEF1G

Decreased expression (100):
- NAMPT (nicotinamide phosphoribosyltransferase)
- PDE4D (phosphodiesterase 4D)
- TMSB10 (thymosin beta 10)
- RBM39 (RNA binding motif protein 39)
- OSMR (oncostatin M receptor)
- HIF1A (hypoxia inducible factor 1 subunit alpha)
- GOLGA4 (golgin A4)
- GAPDH (glyceraldehyde-3-phosphate dehydrogenase)
- HSPA5 (heat shock protein family A (Hsp70) member 5)
- PTMA (prothymosin alpha)
- CD55 (CD55 molecule (Cromer blood group))
- DPYD (dihydropyrimidine dehydrogenase)
- RICTOR (RPTOR independent companion of MTOR complex 2)
- USP34 (ubiquitin specific peptidase 34)
- PTPN12 (protein tyrosine phosphatase non-receptor type 12)
- MT2A (metallothionein 2A)
- SDK1 (sidekick cell adhesion molecule 1)
- HSP90B1 (heat shock protein 90 beta family member 1)
- NPC1 (NPC intracellular cholesterol transporter 1)
- GLCCI1 (glucocorticoid induced 1)
- FTL (ferritin light chain)
- ZEB2 (zinc finger E-box binding homeobox 2)
- RBMS3 (RNA binding motif single stranded interacting protein 3)
- FN1 (fibronectin 1)
- RAB1A (RAB1A, member RAS oncogene family)
- TM4SF1 (transmembrane 4 L six family member 1)
- P4HB (prolyl 4-hydroxylase subunit beta)
- ZMYND8 (zinc finger MYND-type containing 8)
- IER3 (immediate early response 3)
- ELL2 (elongation factor for RNA polymerase II 2)
- ETV6 (ETS variant transcription factor 6)
- SCD (stearoyl-CoA desaturase)
- MON2 (MON2 regulator of endosome-to-Golgi trafficking)
- RBPJ (recombination signal binding protein for immunoglobulin kappa J region)
- PABPC1 (poly(A) binding protein cytoplasmic 1)
- DNAJC1 (DnaJ heat shock protein family (Hsp40) member C1)
- ABCA1 (ATP binding cassette subfamily A member 1)
- ARHGAP5 (Rho GTPase activating protein 5)
- JMJD1C (jumonji domain containing 1C)
- STC1 (stanniocalcin 1)
- PRR16 (proline rich 16)
- NRP1 (neuropilin 1)
- MAP4 (microtubule associated protein 4)
- SPRED2 (sprouty related EVH1 domain containing 2)
- KDM3A (lysine demethylase 3A)
- SMURF1 (SMAD specific E3 ubiquitin protein ligase 1)
- ANKRD28 (ankyrin repeat domain 28)
- NPEPPS (aminopeptidase puromycin sensitive)
- WSB1 (WD repeat and SOCS box containing 1)
- MRPS6 (mitochondrial ribosomal protein S6)
- SEC31A (SEC31 homolog A, COPII component)
- PELI1 (pellino E3 ubiquitin protein ligase 1)
- GPCPD1 (glycerophosphocholine phosphodiesterase 1)
- H1-0 (H1.0 linker histone)
- KDM2A (lysine demethylase 2A)
- TFPI2 (tissue factor pathway inhibitor 2)
- TMEM263 (transmembrane protein 263)
- SRGAP1 (SLIT-ROBO Rho GTPase activating protein 1)
- RUNX2 (RUNX family transcription factor 2)
- FNBP1 (formin binding protein 1)
- FUT8 (fucosyltransferase 8)
- DLG1 (discs large MAGUK scaffold protein 1)
- APBB2 (amyloid beta precursor protein binding family B member 2)
- OXSR1 (oxidative stress responsive kinase 1)
- EFNA5 (ephrin A5)
- SETD5 (SET domain containing 5)
- CALR (calreticulin)
- GPC6 (glypican 6)
- TANC2 (tetratricopeptide repeat, ankyrin repeat and coiled-coil containing 2)
- FMNL2 (formin like 2)
- BMAL2 (basic helix-loop-helix ARNT like 2)
- BMPR2 (bone morphogenetic protein receptor type 2)
- RPS6KA3 (ribosomal protein S6 kinase A3)
- MARK3 (microtubule affinity regulating kinase 3)
- DPYSL3 (dihydropyrimidinase like 3)
- CNOT2 (CCR4-NOT transcription complex subunit 2)
- ZNF609 (zinc finger protein 609)
- LOX (lysyl oxidase)
- ANK3 (ankyrin 3)
- MBD5 (methyl-CpG binding domain protein 5)
- CTNND1 (catenin delta 1)
- ZNF292 (zinc finger protein 292)
- UGCG (UDP-glucose ceramide glucosyltransferase)
- USP3 (ubiquitin specific peptidase 3)
- FNDC3B (fibronectin type III domain containing 3B)
- P4HA1 (prolyl 4-hydroxylase subunit alpha 1)
- BIRC6 (baculoviral IAP repeat containing 6)
- VIM (vimentin)
- MAP3K2 (mitogen-activated protein kinase kinase kinase 2)
- VRK2 (VRK serine/threonine kinase 2)
- PRELID2 (PRELI domain containing 2)
- SBF2 (SET binding factor 2)
- LTBP1 (latent transforming growth factor beta binding protein 1)
- KIAA1328 (KIAA1328)
- DENND4A (DENN domain containing 4A)
- PARD3 (par-3 family cell polarity regulator)
- CDC27 (cell division cycle 27)
- NFAT5 (nuclear factor of activated T cells 5)
- QKI (QKI, KH domain containing RNA binding)
- PSD3 (pleckstrin and Sec7 domain containing 3)
